Organism: Homo sapiens
Source: Enrichr library Gene Perturbations from GEO
Set type: genes differentially expressed after knockdown, knockout, mutation or overexpression of the named gene
Resource: http://www.ncbi.nlm.nih.gov/geo/

Up-regulated or higher (281):
HES6, SPATS1, UGCG, PTPN1, ALDH1A1, GPR37, RAB32, HEBP1, F2RL2, SLC38A6, H2AC19, PUDP, TGFBR2, MBTPS1, MYLIP, TNFRSF11B, KLHDC3, CRK, FAHD2A, IFI16, SLC5A4, ERCC5, SDCBP, GID8, NFIA,
TMEM47, TSEN15, HMGCR, PTGR3, FSTL1, ABHD15, P2RX7, LARS1, KAT2B, HMGCS1, CDC42EP5, DUSP3, MEF2C, STRADB, WSB1, TSPO, TNFRSF14, TCN1, RDX, TYR, NFKBIA, LRP3, VAMP5, CYCS, PTPMT1,
SESTD1, DUSP1, QARS, TSPAN10, PLEKHH1, HTN1, CAPN3, PDK4, FRAT2, CIRBP, GNPDA1, ID4, CPN1, COPG2, STK32A, ATG101, ST8SIA1, ZNF277, NQO1, LPL, COX10, ARNT2, FOXO1, MAP2K4, BOD1,
FMN2, SYBU, NAGLU, FASTK, GALNT11, PPIC, LBH, ITPRID2, B3GALT6, DEXI, FABP7, KDM5B, LPAR1, LUM, DCAF10, MED28, ADAMTS1, GPM6B, FAM222B, H3-3A, CEP350, NCALD, H3P6, MAFB, CTSK,
TMEM250, KBTBD8, ATP5MJ, PDCD6, ATXN7L3B, FBXL12, AMD1, ID2, CERT1, SEMA6A, PIR, CARM1, SQLE, SLC25A23, TPRG1L, FRG2B, SLC25A13, RAB38, SLC2A3, ADCY9, H2AC18, ZBED4, TOMM20, PPP3CB, SPP1,
ALCAM, ADCY1, MGP, AKR1B10, PI15, TSPAN3, PLA2G4A, HMOX1, PGCKA1, H2AC6, MLANA, GLMP, CDKN1C, ZFYVE26, OLFML2A, TNFSF9, UFSP1, PLSCR4, RAB40B, TRIM63, DOCK1, MAPK6, TBC1D7, NDN, FNTB,
ZDHHC7, CHFR, INPP4B, FGL2, TADA2B, CYP27A1, SNCA, RNASEL, SRPRA, ENPP2, ESYT2, RBFOX2, DNAJC27, KLHL9, TMEM150A, INSIG1, LY96, TMEM254, RNMT, SLC35F1, SLC35D4, TLE4, ARMCX1, BLCAP, ATAD1,
CCL2, RNF130, RAB5B, EDNRB, AKR1C3, SNAI2, SLC7A11, MYO10, C10orf90, RBMS1, TESK2, C6orf120, SLC25A4, LHFPL2, SLC27A1, RNA28S5, SOX4, COLGALT2, GLS, GPC4, PLAT, ZBTB20, CADM1, ME1, FYCO1,
LSM7, STX12, SPIRE1, ACTA2, NELL1, MET, FERMT2, TMEM64, AP1S2, CYB561D1, MFSD12, SLC18B1, PTGS2, GOPC, RNU6-15P, CLIP3, GBA1, CCNC, TMEFF2, MYH10, FZD4, VASH1, JARID2, SEMA3C, TBC1D19,
PRMT3, HOXD1, ZNF521, SGCD, SERPINI1, UGT2B11, DCAKD, C3orf52, RAB6B, PIK3R2, MX1, NEK6, SPINK1, SLC16A10, KDM3A, ARHGEF3, RHOB, VCAN, BCHE, CYBRD1, SLC36A1, JUND, SLC38A11, COL15A1, CYB5D2,
DCT, CEMIP2, PODXL2, PRSS35, IDI1, FSTL5, RNF44, VGLL4, IQGAP1, EVA1A, H2BC21, NREP, FAM174B, TMOD1, CALU, SC5D, TIPARP, RBSN, MSRB2, ATMIN, QDPR, CCN3, ZNHIT6, C12orf76, RGS2,
YPEL5, EIF4EBP2, FAHD2B, TYRP1, SEMA5A, KLF2

Down-regulated or lower (319):
ACOX2, ADISSP, ADM, AIDA, AIM2, ALDH1A3, ANLN, ANO1, ANP32A, ANP32AP1, APOBEC3B, ARIH2, ART3, ASF1B, ASNS, ASPM, ATP1B3, ATP23, ATP5PB, AURKA, AURKB, AXL, B4GALNT1, B4GALT5, BAIAP2L1,
BCL3, BNIP3, BRCA1, BRSK1, BUB1, C18orf32, CAMK2N1, CAP2, CARD10, CBX6, CCDC106, CCDC9B, CCNA2, CCNB1, CCNB2, CDC20, CDC42EP4, CDC45, CDCA3, CDCA5, CDCA8, CDK1, CDK6, CDKN3, CENPF,
CENPK, CENPL, CENPM, CENPU, CENPW, CEP20, CEP55, CFDP1, CHMP4A, CIITA, CITED1, CKAP2L, CKB, CKS1B, CMC2, CMSS1, CMTM6, CNTNAP1, COL5A1, CREB3L2, CRIP2, CTXN1, CYRIB, DBI, DCTD,
DENND11, DEPDC1B, DHFR, DHRS3, DIAPH3, DKK1, DLGAP5, DRAP1, ECT2, EEF1A2, EMC9, ENC1, ENO2, ERRFI1, ESYT1, EVA1C, FAABTP, FAM111A, FAM20B, FAM20C, FAM3C, FANCG, FANCI, FBXO5, FEN1,
FIBP, FLNB, FOSL1, FOXD1, GINS2, GINS3, GLTP, GNB4, GNE, GNG12, GPNMB, GTSE1, GXYLT1, H4C3, HCP5, HIF1A, HIRIP3, HJURP, HLA-B, HLA-DMA, HLA-DMB, HLA-DOA, HLA-DPB1, HLA-DQB1, HMGB1,
HMGB2, HMGN1, HMMR, HNRNPH3, HROB, HSPE1, IGF2BP3, IGFBP6, IL27RA, IQCC, ISG20, ITGA2, ITGAV, ITGB3BP, ITPR3, KCNN4, KIF14, KIF15, KIF20A, KIF20B, KIF22, KIF2C, KIFC1, KNSTRN, KNTC1,
KRR1, KRT81, LAMA5, LEF1, LIFR, LMCD1, LPXN, LSM14A, LYPD1, MAD2L1, MAD2L2, MC1R, MCM3, MCM4, MCUB, MDC1, MED30, MELK, MLLT11, MND1, MPHOSPH6, MSRB1, MT1G, MT1X, MT2A,
MYBL1, NAA50, NCAPD2, NECAP1, NEK2, NNMT, NONO, NOTCH1, NPTX2, NT5DC2, NTSR1, NUCB2, NUCKS1, NUP35, NUP88, NUSAP1, NXT2, OIP5, OTUD6B, PAXX, PBK, PCNP, PDSS1, PDXP, PFDN1,
PFKFB4, PHGDH, PIGX, PIMREG, PKMYT1, PLAUR, PLCG2, PLIN2, PLK1, PLK4, PNP, POC1A, POC5, PODXL, POLE2, POLR3G, PRC1, PRIM1, PRPSAP1, PTTG1, PTTG3P, PURB, PXYLP1, RAB2B, RAB34,
RACGAP1, RASSF7, RCAN1, REEP5, REXO2, RGS17, RILPL1, RNASEH2A, RNASEH2B, RPA3, RRM2, RTCA, RUMY4, S100A16, SACK1D, SACM1L, SAPCD2, SBDS, SEMA6B, SERPINA3, SERPINB8, SERTAD1, SGO1, SH2B3, SHB,
SIVA1, SIX4, SKA2, SKA3, SLAMF9, SLC16A3, SLC26A2, SLC2A1, SLC2A4RG, SLC38A1, SLCO4A1, SLMAP, SMAGP, SMC2, SMIM13, SMIM7, SNHG9, SNORA61, SNORD13, SNTB2, SOX8, SPATS2L, SPDL1, SPOCD1, SPRR2F,
SPTSSA, SRP9, SRRM1, STIL, STRN3, SUZ12, TACC3, TAGLN2, TENT5B, TEX30, TFPI2, TGFA, THBS1, TIMELESS, TK1, TLCD3A, TM4SF1, TMED10, TMEM158, TMEM237, TOP2A, TPI1P2, TRAK2, TRIAP1, TRIP13,
TROAP, TSPY4, TSPY8, TTK, TUBB2B, TUBB4B, TUBB6, TYMS, UBALD2, UBE2C, UHRF2, UTP14C, VGF, VRK1, WDR54, ZCCHC9, ZWILCH, ZWINT, ZYX

Set: CITED1 KD human GSE66113 sample 2750
Study: GSE66113
